Profile Stimulated Cartilage Fragments GSE141308 1
Mus musculus, Enrichr library RNAseq Automatic GEO Signatures Mouse

Study: GSE141308
Set type: genes differentially expressed between conditions of a GEO RNA-seq study

Up-regulated or higher (250):
AC182748.2, Acod1, Acp2, Acp5, Acsl1, Actb, Actg1, Adgb, Adgre1, Adgre4, Adora2a, Agtrap, Aif1, Aldoc, Aoah, App, Arg1, Arhgdib, Arl5a, Arl5c, Ass1, BC026585, Birc3, Bst1, Bst2,
C1qa, C1rl, C3, Calr, Cav1, Ccdc50, Ccdc88b, Ccl3, Ccl5, Cd300e, Cd302, Cd38, Cd52, Cd82, Cdc42ep2, Cfb, Cflar, Cfp, Clec12a, Clec4a1, Clec4e, Clec5a, Clmp, Coq8a, Csf2rb,
Ctsc, Cxcl2, Cxcl3, Cyfip1, Cysltr1, Dhcr24, Dst, Dtx4, Ednrb, Eeig2, Ehd1, Ell2, Eno1, Epsti1, F10, Fam20c, Fdps, Fgr, Flna, Fnbp1l, Foxp4, Fpr1, Fpr2, Fyb1, Gapdh,
Gbe1, Gbgt1, Gbp2, Gbp6, Glrx, Gm19026, Gpd2, Gpr162, Gpr18, Gpr65, Gpr84, Gsap, Gsta3, H2-M2, Hck, Hcls1, Hif1a, Hmgcs1, Hnrnpa1, Cpd, Hp, Hspa8, Icam1, Icosl, Idi1,
Ifi211, Ifnar1, Igsf6, Ikbke, Il1a, Il1b, Il1rn, Il21r, Il2rg, Irak2, Irak3, Irf7, Itga5, Itgam, Jag1, Kcnn4, Klf7, Lacc1, Lair1, Ldlr, Lgals3bp, Lgals9, Lmo4, Lpcat2, Lst1,
Ly6c2, Ly6e, Ly6i, Malt1, Marchf1, Marcksl1, Marco, Mcemp1, Mefv, Met, Mmp14, Mmp9, Msr1, Mvp, Myadm, Myo10, N4bp1, Nadk, Naip2, Narf, Nfkb2, Nfkbia, Nfkbie, Nfkbiz, Nlrp3,
Nr1h3, Nrp2, Oasl2, Orai2, Osbpl3, Parvg, Pcdh7, Pde2a, Pde4b, Pdk1, Pf4, Pfkl, Pgk1, Pid1, Pik3cg, Pilra, Pilrb1, Pilrb2, Pira1, Pira2, Pirb, Plek, Pnp, Pot1b, Pou2f2,
Ppp1r12b, Prdx5, Prxl2b, Psma6, Psme2, Ptges, Ptms, Ptpn6, Ptprj, Rab10, Rab11fip1, Rab20, Ralgds, Rasgrp1, Rbpj, Rbpms, Relb, Rest, Rhoq, Rigi, Saa3, Scd2, Sdc1, Sdc4, Sla,
Sgms2, Siglece, Slc13a3, Slc16a10, Slc16a3, Slc25a37, Slc2a6, Slc31a1, Slc31a2, Slc39a4, Slc49a3, Slc7a11, Slpi, Smpdl3b, Socs3, Sod2, Spata13, Spred1, Srebf2, Stat1, Susd2, Susd6, Tagln2, Tarm1, Tbc1d2b,
Tbc1d8, Tgfbi, Tgm2, Tlr1, Tlr2, Tma16, Tmc3, Tmem176a, Tmem176b, Tmsb4x, Tnf, Tnfaip3, Tnip1, Tnip3, Tpi1, Tpm4, Traf1, Treml4, Trex1, Txn1, Uchl1, Vasp, Xpo1, Xylt2, Zc3h12c

Down-regulated or lower (250):
Rasal3, Id3, Slc5a3, Col1a1, BC005537, Gpnmb, Amz1, Cyp27a1, Arl11, Dio2, Pgap1, Pomk, Lpin2, Cyp1b1, Tmem154, Fgd3, Serpinb6a, Ahnak2, Cadm1, Rell1, Fxyd2, Mdfic, Rcbtb2, Ctnnb1, Csnk1e,
Postn, Lilrb4b, Ciita, Antxr2, Tesk1, Ier5, Mrps6, Ncoa3, Slco4a1, Ccdc80, Rin3, Gprc5b, Tmem140, Arhgap22, Rnh1, Dnajb14, Adam8, Tnn, H2-Ab1, Impact, Oxct1, Rere, Arhgef6, Hipk2, Cipc,
Cebpa, Gramd4, Mamdc2, Soat1, Tlr8, Appl2, Fmod, Rusc2, Thbs2, Gcnt1, Gla, Abcd2, Ppp1cc, Cdkn1c, Plin2, Maged1, Stx2, Tlr7, Cd300lb, Herc1, Zfand2a, Itga11, Tcp11l2, Tnfrsf26, Flrt2,
Gusb, Peds1, Ampd2, Rhob, Aph1c, Tec, Daglb, Mfge8, Niban2, Hpse, Adamts10, Lpxn, Plxnc1, Arl4c, Adcy7, H2az1, Id2, Sh3bp5, Ctsk, Bcl6, Aebp1, Stx3, Osbpl8, Itgb5, Pikfyve,
Anpep, Slc9a7, Slc38a2, Lrp12, Slc27a6, Zdhhc14, Btg2, Snx27, Ccl6, Fabp4, Tst, Tmem132a, Mfsd6, Creg1, Polg, Cdk18, Colec12, Tns1, H2-Aa, Rsrp1, Dennd4c, Mindy1, Atp1b3, Flvcr1, Tns3,
Lgmn, Washc2, Ncapg2, Gpx3, Zyx, Iqgap2, Mbp, Ctss, Rragd, Man1c1, St8sia4, Ppp1r2, Rnf144b, Abcg1, Tlr4, Gadd45g, Ip6k1, Nhsl3, Fnip2, Gga3, Plekhm1, Col6a1, Man2a2, Mfsd12, Fabp5,
Plekhm2, Slc37a2, Cd28, Fam13b, Cxcr4, Ogt, Slc6a6, Myo5a, Adgre5, Tecpr1, Cd300ld3, H2-D1, Dhrs3, Ctns, Zfyve28, Apoe, Idh1, Pnpla2, Xdh, Wwp1, Selenop, Mbnl1, Cd200r4, Iqsec1, Xylt1,
Stxbp5, Mroh1, Tfrc, Slc46a3, Cat, Col5a1, Mmp12, Rassf3, Tmt1a, Tcf12, Atp6v1a, Lgals3, Col12a1, Plxna1, Zfp36l1, Atf5, Tm6sf1, Bltp3b, Chd3, Dusp3, Tmlhe, Ccr5, Inppl1, Hgsnat, Alcam,
Col5a2, Otulinl, Prg4, Tbc1d9, Ddx46, Col1a2, Piezo1, Ldlrad3, Man2b1, H2bc4, Pcyt1a, Arhgap45, Mrgpre, Cd74, H2-T23, H2-Eb1, AC149090.1, Kif3a, Gas6, Zscan26, Nav1, Cblb, Hnrnph1, Atp6v0d2, Bex1,
Pacs2, Cd93, Aplp2, Map4k4, Col6a2, Prokr1, Ccny, Maoa, Dtnbp1, Ptpra, Cd300a, Sat1, Hpgd, Cyth1, Wdr7, Gask1b, Clk4, Nceh1, Alpl, Zfp36l2, Il7r, Cd200r1, Ahnak, Gpr137b, Lpar6
